Silenced gene: PPP2R5A
Species: Homo sapiens
Database: CM4AI KOLF21J CRISPRi Gene Perturbation Atlas, Harmonizome

Up-regulated genes (218):
SNRNP25, NDP, MSMO1, AAAS, BTBD16, EDAR, TOR1B, MAF1, LOC124909439, A3GALT2, MUCL1, GNG5B, ZNF671, C6, KCNJ15, GJB3, TXNL4A, CATSPERH, FAM163A, ADGB, LMOD2, FGF6, CBLIF, GPSM3, TGM6,
CHRM4, LRRIQ4, GNAQ, IL17B, TKTL1, P2RY6, SPINK14, OR2B11, SPATA1, ZIC4, SAA4, LY6K, CER1, TAS2R10, CYBB, PLCH2, OTP, DIMT1, AWAT1, PNLIPRP1, THSD7A, APOA5, MND1, BANP, CEP57,
ZSCAN20, RPL19, MAB21L2, RNF183, ZBED5, TXN, WFDC13, ZC2HC1B, OR10A6, QNG1, GLT6D1, IMPG1, PGLYRP1, CHRNA6, DLK2, LRRC38, TMPRSS13, ELFN2, VMO1, SRGN, CNOT6, TMTC4, ARHGAP20, LDHAL6A, MAGEA11,
ODAM, VSIR, SCPPPQ1, DCT, ITGAL, NRAP, ADH1A, C11orf16, LRRC70, KLHL29, PGLYRP3, MKRN3, PTH, SAMD5, RS1, TMEM150B, RHCG, SLC2A6, SNTN, CYP3A43, EHMT2, PRPF19, OR8J1, TACR2, ERH,
OGFOD1, GAD1, VSTM2A, MEFV, FAM81B, FOXD1, SLC30A10, RASAL3, SPMIP9, SLC75A1, OCSTAMP, SCNN1G, SCN8A, SIM2, ADGRA1, TRIM74, DRC8, NDNF, P2RY2, ASCL1, GRPEL1, CLEC7A, C7, ANXA13, DEFB135,
CELF3, ICAM2, PATE4, LORICRIN, ZBTB40, PDF, NARS2, THTPA, PLA2G4E, CSAG2, HCRTR2, MAB21L3, MAP4K1, NTSR2, TACO1, ITGAX, MEAK7, C7orf57, CRX, CSAG1, GCM1, C15orf62, PLA2G2C, H2AZ1, PATE2,
TLX2, NPIPA8, F2, PAQR4, PRR29, KCNH2, MUC13, C11orf86, OR2D3, TPBGL, KIF9, CDK4, TIMP1, OR8D4, ANKRD60, CAVIN2, C2CD4B, SFTA2, C6orf58, BST1, HSP90AB1, ZAR1L, PKP1, EDRF1, OR10A2,
CYC1, SPINK9, ENDOU, CFAP53, KRTCAP2, TEX19, GLYATL3, TMEM31, TKT, RRP1B, RNF17, OR4D2, HBZ, ST3GAL5, NYAP2, CUL4A, CCDC85B, RRAD, MRPS18A, SUPT20HL1, PCDHGA5, ALPG, MEIG1, CACNG3, SLC6A5,
GPR35, PAX6, RPS17, PLA1A, THPO, GRXCR1, AKAIN1, REG4, L3MBTL1, CWC22, NRSN1, MYO1A, ST8SIA4, HSPA5, ZNF831, KCNE4, GPR55, ZNF213
